Organism: Mus musculus
Source: Enrichr library SysMyo Muscle Gene Sets
Set type: genes differentially expressed in disease samples or models against controls
Resource: http://sys-myo.rhcloud.com/

Up-regulated or higher (149):
- Fem1c (fem 1 homolog c)
- Mettl18 (methyltransferase like 18)
- Polr1d (polymerase (RNA) I polypeptide D)
- Cmc1 (C-X9-C motif containing 1)
- Thoc1 (THO complex 1)
- GM15440
- Casp12 (caspase 12)
- Nob1 (NIN1/RPN12 binding protein 1 homolog)
- Psmb6 (proteasome (prosome, macropain) subunit, beta type 6)
- Sil1 (SIL1 nucleotide exchange factor)
- Btg1 (BTG anti-proliferation factor 1)
- Cdh22 (cadherin 22)
- Egr1 (early growth response 1)
- Zfp748 (zinc finger protein 748)
- Rnf25 (ring finger protein 25)
- Ccl11 (C-C motif chemokine ligand 11)
- Atf4 (activating transcription factor 4)
- Myh7 (myosin, heavy polypeptide 7, cardiac muscle, beta)
- Pex2 (peroxisomal biogenesis factor 2)
- Rer1 (retention in endoplasmic reticulum sorting receptor 1)
- Zswim1 (zinc finger SWIM-type containing 1)
- Htra3 (HtrA serine peptidase 3)
- Aimp2 (aminoacyl tRNA synthetase complex-interacting multifunctional protein 2)
- Dusp5 (dual specificity phosphatase 5)
- Serpine1 (serine (or cysteine) peptidase inhibitor, clade E, member 1)
- Nfu1 (NFU1 iron-sulfur cluster scaffold)
- Dpy30 (dpy-30, histone methyltransferase complex regulatory subunit)
- Rsl1d1 (ribosomal L1 domain containing 1)
- Eif3e (eukaryotic translation initiation factor 3, subunit E)
- Cdan1 (codanin 1)
- Btg2 (BTG anti-proliferation factor 2)
- Lcmt1 (leucine carboxyl methyltransferase 1)
- Orc4 (origin recognition complex, subunit 4)
- Blnk (B cell linker)
- Use1 (unconventional SNARE in the ER 1 homolog (S. cerevisiae))
- Bud31 (BUD31 homolog)
- Mgam (maltase-glucoamylase)
- Igsf5 (immunoglobulin superfamily, member 5)
- Mkks (McKusick-Kaufman syndrome)
- Cript (cysteine-rich PDZ-binding protein)
- Ddx47 (DEAD box helicase 47)
- Malsu1 (mitochondrial assembly of ribosomal large subunit 1)
- Exosc9 (exosome component 9)
- Afg2a (AFG2 AAA ATPase homolog A)
- Mrpl12 (mitochondrial ribosomal protein L12)
- Dusp1 (dual specificity phosphatase 1)
- Kel (Kell metallo-endopeptidase)
- Ptger4 (prostaglandin E receptor 4 (subtype EP4))
- Tmem126a (transmembrane protein 126A)
- Mfsd2a (MFSD2 lysolipid transporter A, lysophospholipid)
- Atp6v1d (ATPase, H+ transporting, lysosomal V1 subunit D)
- Pfdn5 (prefoldin 5)
- Chmp5 (charged multivesicular body protein 5)
- Zfp472 (zinc finger protein 472)
- Miat (myocardial infarction associated transcript (non-protein coding))
- Eaf2 (ELL associated factor 2)
- Klf6 (Kruppel-like transcription factor 6)
- Ndufaf5 (NADH:ubiquinone oxidoreductase complex assembly factor 5)
- Alg3 (ALG3 alpha-1,3- mannosyltransferase)
- 9430038I01Rik (RIKEN cDNA 9430038I01 gene)
- Nr4a1 (nuclear receptor subfamily 4, group A, member 1)
- Pgam2 (phosphoglycerate mutase 2)
- Rpl5 (ribosomal protein L5)
- Grtp1 (GH regulated TBC protein 1)
- Lsm3 (LSM3 homolog, U6 small nuclear RNA and mRNA degradation associated)
- Lrrc73 (leucine rich repeat containing 73)
- Ndufa12 (NADH:ubiquinone oxidoreductase subunit A12)
- Sgk1 (serum/glucocorticoid regulated kinase 1)
- NCBP2-AS2
- Spcs2 (signal peptidase complex subunit 2 homolog (S. cerevisiae))
- Ier3 (immediate early response 3)
- Psma2 (proteasome subunit alpha 2)
- Pxt1 (peroxisomal, testis specific 1)
- Thap2 (THAP domain containing, apoptosis associated protein 2)
- Macrod1 (mono-ADP ribosylhydrolase 1)
- Aire (autoimmune regulator)
- Gm12115 (predicted gene 12115)
- Clip2 (CAP-GLY domain containing linker protein 2)
- Cd209c (CD209c antigen)
- Myc (Myc proto-oncogene, bHLH transcription factor)
- Rabep2 (rabaptin, RAB GTPase binding effector protein 2)
- Pim3 (Pim3, proto-oncogene, serine/threonine kinase)
- Lamtor3 (late endosomal/lysosomal adaptor, MAPK and MTOR activator 3)
- Cyp2c70 (cytochrome P450, family 2, subfamily c, polypeptide 70)
- Med31 (mediator complex subunit 31)
- Ptgs2 (prostaglandin-endoperoxide synthase 2)
- Dcn (decorin)
- Rps24-ps3 (ribosomal protein S24, pseudogene 3)
- 2310030G06Rik (RIKEN cDNA 2310030G06 gene)
- Tefm (transcription elongation factor, mitochondrial)
- Rrad (Ras-related associated with diabetes)
- Tatdn1 (TatD DNase domain containing 1)
- Gm9794 (predicted pseudogene 9794)
- Cops5 (COP9 signalosome subunit 5)
- Rtl6 (retrotransposon Gag like 6)
- Hmox1 (heme oxygenase 1)
- Phlda1 (pleckstrin homology like domain, family A, member 1)
- Eef1e1 (eukaryotic translation elongation factor 1 epsilon 1)
- Prdx3 (peroxiredoxin 3)
- Gtf2f2 (general transcription factor IIF, polypeptide 2)
- Alg11 (ALG11 alpha-1,2-mannosyltransferase)
- Ccn1 (cellular communication network factor 1)
- Trib1 (tribbles pseudokinase 1)
- Dnttip2 (deoxynucleotidyltransferase, terminal, interacting protein 2)
- Rftn1 (raftlin lipid raft linker 1)
- Mrln (myoregulin)
- Ccl7 (C-C motif chemokine ligand 7)
- Ajm1 (apical junction component 1)
- Gsdmc (gasdermin C)
- Trmt6 (tRNA methyltransferase 6)
- 1110059G10Rik (RIKEN cDNA 1110059G10 gene)
- Ciao2a (cytosolic iron-sulfur assembly component 2A)
- Ccn2 (cellular communication network factor 2)
- Cfap418 (cilia and flagella associated protein 418)
- Gin1 (gypsy retrotransposon integrase 1)
- Ccl2 (C-C motif chemokine ligand 2)
- Cdadc1 (cytidine and dCMP deaminase domain containing 1)
- Sfrp4 (secreted frizzled-related protein 4)
- Tnfrsf12a (tumor necrosis factor receptor superfamily, member 12a)
- Map1lc3a (microtubule-associated protein 1 light chain 3 alpha)
- Cab39l (calcium binding protein 39-like)
- Ik (IK cytokine)
- Coa8 (cytochrome c oxidase assembly factor 8)
- Mylk4 (myosin light chain kinase family, member 4)
- Cryab (crystallin, alpha B)
- Egr2 (early growth response 2)
- Nppb (natriuretic peptide type B)
- Ier2 (immediate early response 2)
- Trmt5 (TRM5 tRNA methyltransferase 5)
- Igbp1 (immunoglobulin (CD79A) binding protein 1)
- Medag (mesenteric estrogen dependent adipogenesis)
- Padi4 (peptidyl arginine deiminase, type IV)
- Polr2g (polymerase (RNA) II (DNA directed) polypeptide G)
- Supv3l1 (suppressor of var1, 3-like 1 (S. cerevisiae))
- Abca8b (ATP-binding cassette, sub-family A member 8b)
- Med10 (mediator complex subunit 10)
- Prorp (protein only RNase P catalytic subunit)
- Dusp6 (dual specificity phosphatase 6)
- A930003A15Rik (RIKEN cDNA A930003A15 gene)
- Tmem86a (transmembrane protein 86A)
- Fos (Fos proto-oncogene, AP-1 transcription factor subunit)
- Vcf1 (VCP nuclear cofactor family member 1)
- Plaat3 (phospholipase A and acyltransferase 3)
- Plk2 (polo like kinase 2)
- Sf3b6 (splicing factor 3B, subunit 6)
- Zfp36 (zinc finger protein 36)
- Nufip1 (nuclear FMR1 interacting protein 1)
- Vmp1 (vacuole membrane protein 1)
- Grpel1 (GrpE-like 1, mitochondrial)

Gene list: MGS989 Murine C2C12 myotube 30min diff v undiff GSE16992
Study: GSE16992
